Organism: Homo sapiens
Source: Enrichr library LINCS L1000 Chem Pert Consensus Sigs
Set type: genes differentially expressed after treatment with a drug or compound
Resource: https://maayanlab.cloud/sigcom-lincs/#/Download

Up-regulated or higher (234):
P2RX5, MAT2A, MT2A, CCL8, BBX, PHLDA2, CD9, ASNS, NUPR1, GNAI1, SLC31A2, CXCL9, TCEA1, FOSB, LYZ, SH3GLB1, TGIF1, AHR, GNA11, TGFBR2, CXCL11, NGRN, RAP1GAP2, EMX2, STUB1,
TIPARP, TRIB3, GALC, PCK2, CHIC2, EREG, GADD45A, NBPF10, KLF4, IFIT1, AKAP12, BRD4, RRAGD, KLF2, SDC4, GFPT1, CBLB, BTG1, MPC1, JAG1, WIPI1, EPCAM, ENPP4, PRSS8, PLAAT1,
TGFA, KAZN, PTP4A1, ADGRL4, LIMCH1, KLHL2, DUSP3, ARHGAP29, MPO, PER1, SULT1A1, CSTA, KLHL24, HERPUD1, GTPBP8, ENC1, ASS1, FAR2, ATXN1, TMEM123, FST, BEX4, SQSTM1, VAMP8, AKAP9,
GRB7, CTBS, GRB10, PHGDH, F2RL1, TRIM2, PXDC1, TCL1A, RPS6KA2, CXCL10, CA2, CBS, IRX5, STC2, ASPH, SLC3A1, IGFBP1, CALM3, GAS6, RTN3, MT1H, IFRD2, SMURF2, EIF4EBP1, DIO1,
CLC, IFI27, GAS1, EHF, PEG3, SLC7A11, CAPG, PLCB1, CTH, ARL4A, ALDH6A1, ATF3, EFNB2, MLXIP, PRNP, CCNB1IP1, SPINT2, NFIL3, UBR4, SVIL, PIK3CA, MXI1, DDIT4, IRF9, GDF15,
AZU1, GOT1, CLDN7, S100P, LAMP3, DDIT3, FNDC3B, AZGP1, VEGFA, PON3, YPEL5, RABGGTB, GSK3B, KRT19, RNF19B, SHMT2, TOM1L1, KRT7, ANPEP, CTSG, RIOX2, ABLIM1, C2, MTHFD2, MT1X,
ELANE, CD19, PPP1R15A, MAFF, LITAF, CLEC3B, XBP1, IFI44, DYNLT1, MFAP5, GALE, EIF5, XPOT, CD55, AREG, NELFE, SLC7A1, CEBPB, KLF9, RGCC, ISG15, HBB, TRMT11, MICAL2, PSAT1,
CELF2, VPS51, ATF5, EXT1, KYNU, CYBRD1, IFI44L, INHBE, LRRC8B, SCYL3, NT5E, SP100, POLR1D, RIOK3, EIF1, POLR2I, HHEX, ZBTB16, PRKCZ, RASGRP3, ISG20, CCL4, LRRC8D, NFE2L2, MAOA,
TSPAN4, ARHGEF2, KRT18, ATF4, RSAD2, IFI6, PYCR1, ITCH, MT1G, SERPING1, SLC38A2, SAT1, NPDC1, PLEKHA1, PLPP3, CTNNB1, IFRD1, TSC22D3, AQP3, CHMP4A, CEBPG, RORA, PDGFA, RNASE1, CCL20,
BACH2, MLF1, ICAM2, RRP12, NFAT5, TLR4, GSDMB, HIPK3, MOCOS

Down-regulated or lower (247):
ACKR3, ACTG2, ADGRG2, ADH5, AHNAK2, AMACR, ANXA5, ARHGDIB, ASF1B, ASRGL1, ATMIN, ATP5F1C, BAG2, BASP1, BAX, BCL2A1, BHLHE41, BNC2, BRCC3, C1QTNF3, C1R, C1S, C3, C7, CA9,
CADM1, CALB1, CALML3, CARMIL1, CAV1, CBX1, CCNA2, CD8A, CES1, CHCHD3, CHN2, CHRNA3, CILP, CLEC2B, CLIC3, COL5A2, COL6A1, COL6A2, COPS7A, CORO1A, COX16, COX7B, CP, CRCT1, CRYBG1,
CSK, CSTB, CTSV, CX3CR1, CXCL5, CYP26B1, DAB2, DEFB4A, DHCR7, DLD, DNAJA3, DPYSL2, DPYSL3, EBNA1BP2, EFEMP1, EFR3A, EML3, EPHB2, FABP5, FADD, FAP, FBLN1, FEN1, FGFBP1, FGFR1,
FGFR3, FNBP1, FOXF1, GAL, GALNT2, GEM, GHR, GJA1, GLIPR1, GNPTAB, GSTA1, GYS1, HADH, HCLS1, HILPDA, HMGCS1, HMOX2, HOOK2, HOPX, HPGD, HSPA1A, HSPA8, HSPB8, IGF1, IGHMBP2,
IL32, INSIG1, INTS9, IPO13, IRF8, ITGAL, ITGB2, IVL, KANK1, KANK2, KIAA0930, KIF20A, KLHL9, KLK11, KLK12, KLK13, KLK2, KLK6, KLK8, KRT6A, LCP1, LEF1, LMNB1, LPCAT1, LPXN,
LRRC17, LSP1, LSS, LYPD3, MAP2K6, MATN2, MDFIC, MEIS2, MLPH, MMP10, MPPED2, MREG, MRPS30, MTUS1, MYD88, MYH11, MYO1F, NANOG, NCOR2, NDUFA8, NEFH, NHERF1, NRCAM, NT5DC2, NTS,
NUP62, OLFM1, PAGE4, PBK, PEG10, PFKFB3, PGK1, PI3, PLA2G2A, PLBD1, PLEK, PLEKHA5, PLK1, PLXNC1, PODXL, PPL, PPP2R1B, PRODH, PSMC2, PTCH1, PTGER4, PTPRN2, PUDP, PWP1, QPRT,
RARRES2, RBM14, RBPMS, REEP1, RGS2, RNPS1, RPS6KA1, RRM2, RUNX3, S100A13, S100A2, S100A7, SASH3, SCD, SCGB2A1, SERPINA1, SERPINB9, SFPQ, SH3TC1, SLC25A46, SLC26A2, SLC2A1, SLC2A5, SLC35F2, SLC4A4,
SMC1A, SOD3, SORD, SPARC, SPINK1, SPOCK1, SPON1, SPR, SPRR1A, SPRR1B, SPRR2B, SPRR3, SQLE, SRD5A1, SRSF1, ST14, SUCLA2, SULT1C2, SYNM, TCTN1, TERF1, TFF1, TGFB1, TGFBI, TGM1,
THEM6, TIMM8B, TKTL1, TMEM100, TMEM14A, TMEM70, TMPO, TMPRSS11D, TMPRSS11E, TMPRSS4, TNFRSF1B, TNS3, TOP2A, TTR, TUBB, UCHL1, UNG, UPK1B, VCP, VOPP1, ZNF185, ZNF589

Gene list: Tigecycline
